# CPC006 THP1 6H-niclosamide-10.0

Organism: Homo sapiens
Source: Enrichr library LINCS L1000 Chem Pert
Set type: genes differentially expressed after treatment with a drug or compound
Resource: https://clue.io/

Up-regulated or higher (34):
- ABR (ABR activator of RhoGEF and GTPase)
- AFF1 (ALF transcription elongation factor 1)
- AGPAT3 (1-acylglycerol-3-phosphate O-acyltransferase 3)
- AGPAT4 (1-acylglycerol-3-phosphate O-acyltransferase 4)
- ALPG (alkaline phosphatase, germ cell)
- APMAP (adipocyte plasma membrane associated protein)
- ATP5F1D (ATP synthase F1 subunit delta)
- AURKA (aurora kinase A)
- BLK (BLK proto-oncogene, Src family tyrosine kinase)
- BLVRB (biliverdin reductase B)
- CASP1 (caspase 1)
- CAV1 (caveolin 1)
- CCL25 (C-C motif chemokine ligand 25)
- CDC14B (cell division cycle 14B)
- DKK3 (dickkopf Wnt signaling pathway inhibitor 3)
- ENPP1 (ectonucleotide pyrophosphatase/phosphodiesterase 1)
- EPOR (erythropoietin receptor)
- EPS8L1 (EPS8 signaling adaptor L1)
- ERG (ETS transcription factor ERG)
- HIGD2A (HIG1 hypoxia inducible domain family member 2A)
- HLA-DRA (major histocompatibility complex, class II, DR alpha)
- HUS1 (HUS1 checkpoint clamp component)
- IGHM (immunoglobulin heavy constant mu)
- ITGB1 (integrin subunit beta 1)
- KCNA2 (potassium voltage-gated channel subfamily A member 2)
- MRPL24 (mitochondrial ribosomal protein L24)
- NOSIP (nitric oxide synthase interacting protein)
- NQO2 (N-ribosyldihydronicotinamide:quinone dehydrogenase 2)
- PLEKHH3 (pleckstrin homology, MyTH4 and FERM domain containing H3)
- PLK1 (polo like kinase 1)
- REEP4 (receptor accessory protein 4)
- SYK (spleen associated tyrosine kinase)
- TM4SF1 (transmembrane 4 L six family member 1)
- WASHC4 (WASH complex subunit 4)

Down-regulated or lower (33):
ACAT1, ACOT7, ACVR1, ADSS2, AGGF1, ANO10, APOC4, ASH1L, ATRAID, BCR, BDH1, BICD2, BRCA2, BUB1, CAD, CASP7, CHST3, COPB2, CPNE6, DGCR6L, HNRNPH2, LAMP5, MMP2, NGRN, RAB27A,
RIPOR1, RMC1, RXYLT1, SKP1, SMNDC1, STAT3, STX4, ZNF451
